Organism: Homo sapiens
Source: Harmonizome dataset CMAP Signatures of Differentially Expressed Genes for Small Molecules
Set type: small molecule perturbation
Association: gene-small molecule associations by differential expression of gene following small molecule perturbation
Measurement: gene expression by microarray

Increased expression (100):
- GART (phosphoribosylglycinamide formyltransferase, phosphoribosylglycinamide synthetase, phosphoribosylaminoimidazole synthetase)
- CLEC3B (C-type lectin domain family 3 member B)
- SMYD2 (SET and MYND domain containing 2)
- KLK2 (kallikrein related peptidase 2)
- TRAPPC9 (trafficking protein particle complex subunit 9)
- RAB6A (RAB6A, member RAS oncogene family)
- ERICH1 (glutamate rich 1)
- PRPH (peripherin)
- CHRNA4 (cholinergic receptor nicotinic alpha 4 subunit)
- FLT3 (fms related receptor tyrosine kinase 3)
- SAA4 (serum amyloid A4, constitutive)
- KLF9 (KLF transcription factor 9)
- CNNM2 (cyclin and CBS domain divalent metal cation transport mediator 2)
- SHANK2 (SH3 and multiple ankyrin repeat domains 2)
- NHLH1 (nescient helix-loop-helix 1)
- ARMCX1 (armadillo repeat containing X-linked 1)
- CD163 (CD163 molecule)
- USP22 (ubiquitin specific peptidase 22)
- TBXA2R (thromboxane A2 receptor)
- AP1M2 (adaptor related protein complex 1 subunit mu 2)
- PCNX2 (pecanex 2)
- AREG (amphiregulin)
- PIGR (polymeric immunoglobulin receptor)
- ANGPTL2 (angiopoietin like 2)
- TTC38 (tetratricopeptide repeat domain 38)
- TK2 (thymidine kinase 2)
- CD1A (CD1a molecule)
- P2RY1 (purinergic receptor P2Y1)
- SNX1 (sorting nexin 1)
- PLIN2 (perilipin 2)
- CEP164 (centrosomal protein 164)
- PODXL2 (podocalyxin like 2)
- KLHL36 (kelch like family member 36)
- KIR2DS1 (killer cell immunoglobulin like receptor, two Ig domains and short cytoplasmic tail 1)
- SCAND2P (SCAN domain containing 2 pseudogene)
- FOXN2 (forkhead box N2)
- KDM4B (lysine demethylase 4B)
- TMOD1 (tropomodulin 1)
- DSTYK (dual serine/threonine and tyrosine protein kinase)
- DISC1 (DISC1 scaffold protein)
- UBE2I (ubiquitin conjugating enzyme E2 I)
- ACACB (acetyl-CoA carboxylase beta)
- TEX14 (testis expressed 14, intercellular bridge forming factor)
- EFCAB11 (EF-hand calcium binding domain 11)
- DGCR2 (DiGeorge syndrome critical region gene 2)
- CPN2 (carboxypeptidase N subunit 2)
- BIN1 (bridging integrator 1)
- PAX5 (paired box 5)
- ADORA3 (adenosine A3 receptor)
- MAL (mal, T cell differentiation protein (MAL blood group))
- TMCC1 (transmembrane and coiled-coil domain family 1)
- CXCL6 (C-X-C motif chemokine ligand 6)
- AKT2 (AKT serine/threonine kinase 2)
- HAB1
- LHFPL2 (LHFPL tetraspan subfamily member 2)
- SCIN (scinderin)
- ATP9B (ATPase phospholipid transporting 9B)
- PHC3 (polyhomeotic homolog 3)
- SLC1A7 (solute carrier family 1 member 7)
- IL1R2 (interleukin 1 receptor type 2)
- BPI (bactericidal permeability increasing protein)
- GNRHR (gonadotropin releasing hormone receptor)
- CARF (calcium responsive transcription factor)
- RRP12 (ribosomal RNA processing 12 homolog)
- BGN (biglycan)
- LPCAT3 (lysophosphatidylcholine acyltransferase 3)
- TRIM10 (tripartite motif containing 10)
- DBNDD1 (dysbindin domain containing 1)
- PRSS2 (serine protease 2)
- FSTL3 (follistatin like 3)
- MAB21L1 (mab-21 like 1)
- CDS1 (CDP-diacylglycerol synthase 1)
- BEST1 (bestrophin 1)
- PDE4DIP (phosphodiesterase 4D interacting protein)
- ACAN (aggrecan)
- GSK3A (glycogen synthase kinase 3 alpha)
- ID1 (inhibitor of DNA binding 1)
- MLH3 (mutL homolog 3)
- DIP2C (DIP2 acetate--CoA ligase C (putative))
- SMURF1 (SMAD specific E3 ubiquitin protein ligase 1)
- FKBP5 (FKBP prolyl isomerase 5)
- TMLHE (trimethyllysine hydroxylase, epsilon)
- CHST4 (carbohydrate sulfotransferase 4)
- OXCT2 (3-oxoacid CoA-transferase 2)
- GNRH1 (gonadotropin releasing hormone 1)
- NDE1 (nudE neurodevelopment protein 1)
- ACP5 (acid phosphatase 5, tartrate resistant)
- CD40 (CD40 molecule)
- CD84 (CD84 molecule)
- KLK13 (kallikrein related peptidase 13)
- H3C11 (H3 clustered histone 11)
- HYAL1 (hyaluronidase 1)
- TSC22D3 (TSC22 domain family member 3)
- SIRPA (signal regulatory protein alpha)
- PALS1 (protein associated with LIN7 1, MAGUK p55 family member)
- PER1 (period circadian regulator 1)
- MCM3AP (minichromosome maintenance complex component 3 associated protein)
- WDR62 (WD repeat domain 62)
- OSBPL10 (oxysterol binding protein like 10)
- FCAR (Fc alpha receptor)

Decreased expression (97):
- MOCOS (molybdenum cofactor sulfurase)
- TRAPPC14 (trafficking protein particle complex subunit 14)
- SPAG1 (sperm associated antigen 1)
- GTF2A1 (general transcription factor IIA subunit 1)
- TNS2 (tensin 2)
- DHX57 (DExH-box helicase 57)
- RNF19A (ring finger protein 19A, RBR E3 ubiquitin protein ligase)
- HRAS (HRas proto-oncogene, GTPase)
- MAP6D1 (MAP6 domain containing 1)
- SPATA7 (spermatogenesis associated 7)
- ITIH2 (inter-alpha-trypsin inhibitor heavy chain 2)
- HIRA (histone cell cycle regulator)
- CHST8 (carbohydrate sulfotransferase 8)
- CD37 (CD37 molecule)
- DGAT1 (diacylglycerol O-acyltransferase 1)
- TFAP4 (transcription factor AP-4)
- IL12RB1 (interleukin 12 receptor subunit beta 1)
- GARRE1 (granule associated Rac and RHOG effector 1)
- SCUBE3 (signal peptide, CUB domain and EGF like domain containing 3)
- FLVCR2 (FLVCR choline and putative heme transporter 2)
- PPM1H (protein phosphatase, Mg2+/Mn2+ dependent 1H)
- SNX29P2 (sorting nexin 29 pseudogene 2)
- PGP (phosphoglycolate phosphatase)
- DZANK1 (double zinc ribbon and ankyrin repeat domains 1)
- GPX2 (glutathione peroxidase 2)
- FKBP9 (FKBP prolyl isomerase 9)
- DDX6 (DEAD-box helicase 6)
- CLIP2 (CAP-Gly domain containing linker protein 2)
- PSKH1 (protein serine kinase H1)
- ZNF276 (zinc finger protein 276)
- UAP1L1 (UDP-N-acetylglucosamine pyrophosphorylase 1 like 1)
- THBS3 (thrombospondin 3)
- PGBD5 (piggyBac transposable element derived 5)
- MRAS (muscle RAS oncogene homolog)
- POLL (DNA polymerase lambda)
- IFT56 (intraflagellar transport 56)
- CRMP1 (collapsin response mediator protein 1)
- ZNF408 (zinc finger protein 408)
- TRAF2 (TNF receptor associated factor 2)
- H2AC14 (H2A clustered histone 14)
- SETD1A (SET domain containing 1A, histone lysine methyltransferase)
- GABRR2 (gamma-aminobutyric acid type A receptor subunit rho2)
- AQP9 (aquaporin 9)
- RAB33A (RAB33A, member RAS oncogene family)
- TRAF1 (TNF receptor associated factor 1)
- SERPINE2 (serpin family E member 2)
- GPATCH3 (G-patch domain containing 3)
- ASPSCR1 (ASPSCR1 tether for SLC2A4, UBX domain containing)
- SPRYD7 (SPRY domain containing 7)
- PNOC (prepronociceptin)
- PDZD7 (PDZ domain containing 7)
- TSPAN32 (tetraspanin 32)
- IDI2-AS1 (IDI2 antisense RNA 1)
- BBOF1 (basal body orientation factor 1)
- SPACA9 (sperm acrosome associated 9)
- SGCE (sarcoglycan epsilon)
- EYA3 (EYA transcriptional coactivator and phosphatase 3)
- ZNF623 (zinc finger protein 623)
- GJA1 (gap junction protein alpha 1)
- OAS3 (2'-5'-oligoadenylate synthetase 3)
- CTAGE9 (CTAGE family member 9)
- STEAP1 (STEAP family member 1)
- BAK1 (BCL2 antagonist/killer 1)
- NOD2 (nucleotide binding oligomerization domain containing 2)
- DNM3 (dynamin 3)
- KLF3 (KLF transcription factor 3)
- PAFAH1B2 (platelet activating factor acetylhydrolase 1b catalytic subunit 2)
- USP5 (ubiquitin specific peptidase 5)
- GUSBP3 (GUSB pseudogene 3)
- YY2 (YY2 transcription factor)
- TIAM2 (TIAM Rac1 associated GEF 2)
- EEIG1 (estrogen-induced osteoclastogenesis regulator 1)
- RBFOX1 (RNA binding fox-1 homolog 1)
- TGFBR3 (transforming growth factor beta receptor 3)
- TIMM22 (translocase of inner mitochondrial membrane 22)
- PRF1 (perforin 1)
- H2BC4 (H2B clustered histone 4)
- MVD (mevalonate diphosphate decarboxylase)
- VN1R1 (vomeronasal 1 receptor 1)
- CEP170B (centrosomal protein 170B)
- TMEM53 (transmembrane protein 53)
- JHY (junctional cadherin complex regulator)
- DDX31 (DEAD-box helicase 31)
- HOXA1 (homeobox A1)
- SERGEF (secretion regulating guanine nucleotide exchange factor)
- LLGL2 (LLGL scribble cell polarity complex component 2)
- RWDD2A (RWD domain containing 2A)
- THBS4 (thrombospondin 4)
- MRTFB (myocardin related transcription factor B)
- MXD3 (MAX dimerization protein 3)
- CD70 (CD70 molecule)
- MED9 (mediator complex subunit 9)
- N4BP2L2-IT2 (N4BPL2 intronic transcript 2)
- APOBEC1 (apolipoprotein B mRNA editing enzyme catalytic subunit 1)
- CATSPERZ (catsper channel auxiliary subunit zeta)
- MRNIP (MRN complex interacting protein)
- GSTM2 (glutathione S-transferase mu 2)

Set: piretanide-6144
